Gene set: CRCGN010_HEPG2_24H:B07
Species: Homo sapiens
Database: Harmonizome dataset Carcinogenome Chemical Perturbation Carcinogenicity Signatures
Description: chlorpropamide 39.8 um perturbation at 24 h in HEPG2 (Carcinogenome)
Set type: small molecule perturbation
Association: gene-small molecule perturbation associations by differential expression of gene following small molecule perturbation
Measurement: gene expression by L1000 assay

Increased expression (34):
- ADGRE5 (adhesion G protein-coupled receptor E5)
- NOTCH1 (notch receptor 1)
- UBQLN2 (ubiquilin 2)
- ZNF589 (zinc finger protein 589)
- ETS1 (ETS proto-oncogene 1, transcription factor)
- MEST (mesoderm specific transcript)
- EVL (Enah/Vasp-like)
- CLPX (caseinolytic mitochondrial matrix peptidase chaperone subunit X)
- MLLT11 (MLLT11 transcription factor 7 cofactor)
- LCN2 (lipocalin 2)
- RPP38 (ribonuclease P/MRP subunit p38)
- CHMP6 (charged multivesicular body protein 6)
- NFIL3 (nuclear factor, interleukin 3 regulated)
- HOXA10 (homeobox A10)
- PPARG (peroxisome proliferator activated receptor gamma)
- CASP10 (caspase 10)
- GPATCH8 (G-patch domain containing 8)
- DDX42 (DEAD-box helicase 42)
- ORM2 (orosomucoid 2)
- ORM1 (orosomucoid 1)
- ZBTB35 (zinc finger and BTB domain containing 35)
- GRWD1 (glutamate rich WD repeat containing 1)
- TIMM22 (translocase of inner mitochondrial membrane 22)
- UFM1 (ubiquitin fold modifier 1)
- POLR1D (RNA polymerase I and III subunit D)
- SFTPB (surfactant protein B)
- SUCLA2 (succinate-CoA ligase ADP-forming subunit beta)
- CYCS (cytochrome c, somatic)
- PLSCR3 (phospholipid scramblase 3)
- TRMT61B (tRNA methyltransferase 61B)
- FPGS (folylpolyglutamate synthase)
- MAST2 (microtubule associated serine/threonine kinase 2)
- MDN1 (midasin AAA ATPase 1)
- MSL2 (MSL complex subunit 2)

Decreased expression (28):
CCNB2, ARID5B, HSD17B11, YTHDF1, KDM3A, TRIB3, LDHD, TLR4, FBXL12, GNAS, CTSD, FAIM, RFC2, IARS2, RNF167, SNX11, ZNF586, TLCD3A, LOC124907782, HMG20B, EDEM1, STAT1, NGRN, ITGB1BP1, PLA2G15,
ERG, WASHC4, BANF1
